Organism: Mus musculus
Source: Enrichr library RNAseq Automatic GEO Signatures Mouse
Set type: genes differentially expressed between conditions of a GEO RNA-seq study

Up-regulated or higher (250):
Coxfa4l2 Tulp4 Hmbox1 Fgf23 Inka2 Zic5 Dph3 Fam50a Wnt3 Errfi1 Zbtb39 Ern1 Slc31a1 Nfe2l1 Zfp626 Parp16 Gm16270 Gosr1 Apln Phgdh Spred3 Cdyl2 Epas1 Lonp1 Tes
Prob1 Pfkfb4 Gm18537 Snx24 Rsph3b Xpot Ttc9b Lpxn Syvn1 Gm5537 Slc6a9 Afg3l1 Cacnb1 Zranb2 Setdb2 Adam17 Gm16103 Arhgef2 Pear1 Ino80d Crebrf Gm14464 Zxdc Serp1 Selenok
5730409E04Rik Herpud1 Tspyl2 Gsg1l Zfp292 Phf13 Atf3 Pde10a Cbx4 Armcx5 Zbtb46 Mapk6 Gm9894 Magt1 Fam117b Gm2810 Dclre1b H2-T27 C9orf72 Plk3 Zkscan7 Gtf2ird1 Hid1 Sh3bp4 Zfp770
Alg2 Gars1 Atp2a1 Fn3k Iqch Dlx3 Srpra Mbp Cdk13 Gm12045 Idh1 Slc6a1 Gpc2 Ankrd61 Arl14epl Ppargc1a Trim45 Mnmip1 Crabp2 Cep295 Aldh6a1 Eif4g3 Aamdc Gpt2 Stk4
Dusp6 Phykpl Zfp493 Arfrp1 Gli3 RP23-9C19.1 Mknk2 Yeats2 Wipi1 Gpi-ps Grin2d AW549877 Dnajc18 Gm9881 Camkk1 Ift70a2 Frk Sirt2 Mib2 Fbxo42 Onecut2 Arhgef7 Gfpt1 Ankmy1 Ttyh1
Gm2707 Col7a1 Gm13868 H1f0 Abcd4 Marchf3 Zfyve28 Kansl1 Zfp740 Sap18 Cbs Ercc8 Sh3bp2 Prrx2 Prr12 Aftph Aktip Rplp0 Col15a1 Hoxd3 Gm14578 Frmd5 Prepl Jmy Zfp386
Rbm4b Ninl Oscp1 Dnajb9 Brd4 Arhgap29 Gm5269 Nadk2 Bex1 Mia2 Hoxd4 Tbc1d20 Phospho2 Hk2 Cxadr Eaf2 Dapk2 Gabra3 Rragd Lztfl1 Mlxipl Ero1b Gm13378 Ift22 Ass1
RP23-179K7.3 Tanc1 Ap1g2 Azi2 Zfp36l1 Btn2a2 Nans GM17349 Gm6365 Spag4 Ppfia4 Pgk1-rs7 Gadd45a Map3k15 Pacsin2 Gm43578 Zfp68 Slc38a1 Tti2 Syne1 Setd1a Pxmp2 Cntnap3 Gm45062 Rpl7-ps9
Unc5b Uba52 Evi5l Vps9d1 Cldn7 Gm8813 Gls2 Osbpl6 Kctd7 Tnpo1 Acsl1 Ccr2 Celf6 Akirin2 Ddit3 Kmt5b Cpne7 Fam50b Shmt2 Gm9023 Nmnat2 Cadm4 Kif21b Slc40a1 Hic1
Ptpru Zfp182 Gm5043 Sat1 Smc5 Txndc16 Arhgef4 Bhlhe40 Ids Tbrg1 Dmtn Scyl3 Gm7114 Rhoq Rnf113a1 Trappc6b Ttc9c St6galnac6 Hyou1 Niban1 Zscan22 Csad Ube2g1 Lrig3 Zfp395

Down-regulated or lower (250):
2810039B14Rik, 4933427G23Rik, Aadat, Aars2, Acat3, Acnat1, Acp6, Actr6, Adam9, Aggf1, Akr1b1, Aldh1a3, Ammecr1, Anxa11, Arhgap18, Arhgap27, Arpc5, Atg7, B3gnt2, Bnc2, Brcc3, Bud13, C2cd4c, Ca10, Cald1,
Calm3, Capns1, Ccdc18, Ccnf, Ccng1, Cd109, Cd24a, Cenps, Cfap57, Chchd7, Chmp2b, Clpb, Cnot11, Col4a2, Cox15, Crim1, Cript, Cspg4, Ctnnd1, Cxxc5, Cyfip1, Ahrr, Cyrib, Dcaf6, Dcps,
Ddx20, Dedd2, Dennd2b, Dhtkd1, Dis3l2, Dlx2, Dner, Dnm1, Dpyd, Dtl, Eed, Elmo1, Emc6, Erc2, Fam98a, Fastkd1, Ferry3, Fkbp7, Fkbp9, Fpgt, Frmd8, Fscn1, Fstl1, Fuca1, Galnt1,
Gbp4, Gm11488, Gm13340, Gm13542, Gm14016, GM17402, Gm21742, Gm5507, Gm5866, Gm5881, Gm5913, Gm6061, Gm6352, Gm6786, Gm7067, Gm8185, Gm8876, Gm9311, Gnptab, Gps1, Greb1l, H2ac5-ps, H3c10, H4c14, Hecw1,
Hnmt, Hook3, Id1, Id2, Idi1-ps5, Il18r1, Il1rap, Inf2, Ino80b, Inpp5a, Ints12, Kcnt2, Kdm5b, Klhl13, Klhl32, Klhl4, Lamc1, Lasp1, Lmnb1, Maged2, Manea, Map4k5, Marcksl1, Mbip, Mcur1,
Mecr, Med26, Micu2, Mmachc, Mprip, Msmp, mt-Nd6, Mycbp, Myl9, Mylk3, Ncam1, Nceh1, Ndufaf6, Ndufaf7, Ndufv2, Neto2, Nherf1, Npffr1, Nt5c3, Nudt12, Nudt16l1, Nudt2, Nxn, Oas1g, Oaz2,
Osbpl11, P3h4, Pabpc4, Pafah1b2, Pbx1, Pdap1, Pdhx, Pds5b, Pdss2, Pef1, Perp, Pgap1, Phldb1, Phrf1, Pias1, Pik3c2b, Pin1rt1, Pip5k1a, Plekhg3, Plk1, Podxl, Pofut1, Pop7, Ppp2r1b, Prc1,
Prr16, Prr5, Psmd9, Psmg3, Ptpa, Pttg1, Pmp22, Qars1, Rab20, Rab4a, Rab8a, Rabl6, Rad21, Rbks, Rgp1, Rpl12, Rpl14-ps1, Rpl7-ps8, Rps6kb2, Rxra, Sdc4, Sema3b, Sema3d, Sema3f, Serpinb9d,
Sh3rf1, Sidt2, Slain2, Slc16a13, Slc2a4rg-ps, Slc4a11, Slf1, Sms-ps, Smtn, Sp100, Spryd7, Spsb2, Rp2, Sumf1, Svbp, Tab3, Tagln2, Tdrkh, Tenm1, Tinagl1, Tle4, Tmem164, Tmem165, Tmem19, Tnrc6b,
Tom1l2, Top6bl, Tpm1, Trim29, Trmt1l, Trmt2a, Trub1, Tst, Tubb4a, Ubb-ps, Ube2q2, Ubxn1, Usp2, Usp9y, Vav2, Vti1b, Wdr47, Wdr75, Wipi2, Wwc2, Zc3hc1, Zfp13, Zfp444, Zfp691, Zyg11a

Gene set: Prediction Pig Leg1S Hepg2 GSE145329 3
Study: GSE145329
